# CPC020 PC3 24H-BRD-K06750613-10.0

Organism: Homo sapiens
Source: Enrichr library LINCS L1000 Chem Pert
Set type: genes differentially expressed after treatment with a drug or compound
Resource: https://clue.io/

Up-regulated or higher (120):
SMC1A, FOXC2, BTN2A2, GNB1L, HCCS, GNL3L, BTN3A2, CDHR1, HS2ST1, ABCA6, AFAP1, LINC00472, MISP, ACACA, HEG1, CSNK1G1, RTL8C, HNRNPDL, SDHAF3, APOBR, MAPKAPK5-AS1, MVB12B, GNLY, ARID1A, CAPN10,
ABHD5, F11R, ATP2B3, PACSIN3, GBX2, DPT, CLN5, EDA, BBS9, JUN, GATD3, FUS, H2BC8, PTGDR, DEPDC1, CEACAM6, CFH, GTF2F1, GOSR1, ACAP1, DENR, EPHA3, ARF6, GRIK1, GCAT,
GIGYF2, DNAH6, GREM2, PTK2B, CTRB2, CBL, HNRNPD, ACTL6B, ADCYAP1, DNAJC6, ENTREP3, CAV2, CD47, CNKSR1, AK2, EXD3, COMMD4, PCLAF, JPT2, ZNF91, ATF2, ATN1, GPATCH8, GPR161, CASKIN2,
GSTT4, FZD1, HSD17B11, BAX, DPM2, ASCL3, CROCC, APEH, APBB2, ACTL8, FUBP1, RSU1, DERA, IDUA, NNT, RHO, CASP6, NR0B1, ETV2, CAPN1, DGUOK, ERO1B, TEFM, PPP2R3C, CBLL1,
CDC14A, SPAG7, AMACR, GREM1, NR1I2, GAR1, CNTN5, ARB2A, CYP2E1, HRH3, SMAD3, GUF1, CCL25, FMO2, CEBPD, CAV3, APOE, AGGF1, GPER1, COL1A2

Down-regulated or lower (191):
AASS, ACSBG1, ACTB, ACTR5, ACYP2, ADAM17, ADAM5, ADCK2, ADRA1A, ADRB2, AGGF1, AGK, AKT1, ALAD, ALDOB, ALOX12, ALOX12B, AMD1, AMH, ANK2, ANKHD1, ANKLE2, ANKRD12, ANKRD46, AP1M2,
APC2, APMAP, ARL1, ARL3, ASB4, ASF1A, ASXL2, ATF1, ATP2B2, ATP7A, ATP8B2, AURKA, BAD, BBLN, BBS4, BCL6, BCLAF1, BDH1, BDH2, BID, BLTP1, BTBD3, BTD, C19orf53, CACNA2D1,
CADM3, CASK, CAT, CCDC81, CCND1, CCPG1, CD27, CD47, CD7, CD86, CDC14B, CDH18, CDK16, CDK7, CDKL3, CEACAM3, CENPA, CES3, CETP, CFLAR, CGRRF1, CHD8, CHMP6, CHST3, CILP,
CLN3, CLSTN1, CMA1, CNIH1, CNOT4, COA1, COASY, COL5A1, COX5B, CPNE6, CRISP3, CTTN, CYP2D6, DAXX, DEGS1, DFFB, DLX4, DNAJC4, DNASE1L1, DPP4, DPY19L2P2, DRP2, DSP, DUSP3, EED,
EIF4G1, ELK4, ELP5, EPHA4, EPHB1, EPS8L2, ERAL1, ESRRA, ETNK1, EVA1B, FAM149B1, FERMT2, FGF18, FGF2, FGFR3, FIRRM, FKBP15, FLJ11292, FN1, FNBP1, FOLH1, FUBP1, FXYD3, FXYD7, GABPB1,
GABRG2, GABRQ, GAD1, GARS1, GDF2, GFI1B, GLYR1, GMIP, GNAS, GPX7, GRAMD4, GRN, GTF2A1, GTPBP4, GUCA2B, GUCY1A2, H2AC6, H2AZ2, HEBP1, HLA-DRA, HLF, HLTF, HMGCR, HMGCS1, HNRNPH3,
HROB, HS6ST1, HTR2C, HTR3A, IKBKE, INSIG1, JMJD6, KIFBP, LSR, LYRM1, MTERF3, NENF, NR4A3, NRAS, NRIP3, NUP133, OGT, OXCT1, PAICS, PIN1, PPP1R14B, PRKACA, PTPRC, RAB4A, RAI14,
RETREG1, RRS1, SACK1E, SH3BP5, SINHCAF, SLF2, STAT3, STAT5B, TARBP1, TFEB, TIMM17B, TMEM230, TMEM231, TPD52L2, TRMT5, TUBB6
